Organism: Homo sapiens
Source: Harmonizome dataset LINCS L1000 CMAP Signatures of Differentially Expressed Genes for Small Molecules
Set type: small molecule perturbation
Association: gene-small molecule associations by differential expression of gene following small molecule perturbation
Measurement: gene expression by L1000 assay

Increased expression (282):
S100A9, 1060P11.3, GM2A, DEPP1, EGFL6, SQLE, MIR22HG, ZBED2, CHI3L1, H2BC12L, RGS2, NDNF, ZDHHC11, BHLHE41, JUN, FADS3, TCTA, LGMN, MMP1, CA2, IDI1, DIRAS3, RRAGC, FGFR2, TAGLN,
PPP1R15A, CSTA, H4C8, DHCR24, SORL1, MARCHF2, KCNK3, HSPA2, C3AR1, NAT8, H3C10, PLA2G15, CCL4, ICAM1, IFI6, HS3ST2, MSMO1, CYP51A1, PTGDS, NEAT1, KCTD12, LSS, SUSD4, CD52, FDFT1,
STAR, ARL4C, RMC1, PEG10, NEB, CYP17A1, LCK, FAM117A, G6PD, SIK1, DUSP5, WIPI1, ACLY, BACE2, CRABP2, H2BC8, SMYD3, WSB1, CDKN1A, NPIPB3, JAG1, CD22, CITED2, TNNT1, NPC1,
DHRS2, TPP1, IL1R1, HSPA6, ABCA7, CACNA2D2, IL32, SAT1, NDRG1, DUSP1, PLA2G4A, CALD1, SERPINE1, IGFBP5, EPHX1, CPE, OSR2, SLC6A8, SCPEP1, HDAC6, SC5D, YPEL5, ZFP36, SULT1C2, RARRES2,
CCNG2, PHKG2, BCAM, NAGK, NCF2, BTG2, GNS, C14orf132, NUPR1, INSR, FDPS, ALDOC, RHOB, LIPG, ENPP4, HMGCR, JUND, HMGCS1, TSPAN7, RAD9A, PTGER4, INSIG1, ZNF91, SFN, KRT19,
JUP, RTN2, GAS6, PPP1R16B, F11R, CETN2, CCNA1, TBC1D8B, DPP4, SCGB2A2, PEG3, CCN1, FTH1, GLUL, MOSPD1, CYB5R1, MAN1A1, BBOX1, HSPA1A, AHNAK2, PID1, H2AC6, DNAJB9, IFIT1, ARHGAP29,
EPAS1, HIP1R, TTC39A, CD24, CSRP1, LGALS3, IER5, SLC2A6, NFIL3, ZNF586, PCSK1N, VAMP1, ATP6V1E1, UCHL1, H2BC21, ATP6V0D1, CPB1, RRAD, S100A14, H2BC5, ARHGEF18, TF, GCH1, HMOX1, NR4A1,
ROGDI, CDH1, ATP2A3, CCDC69, SERINC5, PNP, NXN, ALDOA, TUBB2A, SERPINI1, CLPTM1, CD9, HERPUD1, FUT1, CTSZ, RAB11FIP1, GSDMB, IFT27, TRIM36, TMEM35A, ADA, WFS1, DHCR7, KLHL24, SCGB1D2,
FOS, SERPINA1, ASS1, ACKR3, SPINK1, NHERF1, GADD45B, PCP4, SLC24A3, TM7SF2, NSDHL, RNF128, TUFT1, NR4A3, CDKN1C, TRAPPC6A, ASMTL, RBKS, SCD, AAMDC, EZR, POR, MAN2B1, SLC7A7, NLRP2,
SPIB, PBXIP1, IER2, LDLR, PSAP, EBP, LTBP1, UBQLN2, GJA1, DEFA4, STX7, S100A8, BLNK, DSP, ST18, FBXO2, SCARB1, STAT1, TUBA4A, PTPN1, IGKV4-1, MYO1D, SCGB2A1, SFRP4, ITPR2,
LOC100272216, SPINT2, PPL, RIOK3, ATF3, AREG, ACTG2, KDM5B, ORM1, IQGAP1, MCOLN1, ABCC10, DMD, LIPA, RCBTB2, ODC1, HBP1, ID2, MAOB, SNAP29, H1-2, CPA3, ZNF331, NEU1, DMXL2,
JUNB, SOD2, DNAJB1, ISG15, MAOA, WT1, CDK5RAP3

Decreased expression (415):
MRPL42, KIF11, HLA-DPB1, RBPMS, PDGFA, POLE2, PMP22, IMPDH2, VCAN, SPARC, ELK3, HMGB1, ARHGEF2, CHPT1, CDK1, NETO2, GNG12, AKR1C3, CEP170, SMAD3, SNRPF, MDK, FBXO5, IFI16, HMGA2,
STAT6, APOD, LAPTM4B, ARPP19, SPC25, KRT7, AURKA, ANP32B, ZMYND8, MSL1, DCTD, NF1, GAS7, CHRDL1, ZWINT, SPRY2, NDUFC1, HIGD2A, DNAJC12, ARHGDIB, NID1, LAT2, RGS5, APOBEC3G, STK32B,
TRIP6, LPL, MGST2, LXN, GTF3A, NBN, SUCLG2, SORBS3, HLA-DRB1, STK24, S100A2, FABP4, VGLL4, SLC25A13, PLP1, NIBAN1, SLC43A3, HLA-DRA, PBK, HSPD1, MAD2L1, SMC4, NFIB, FLOT2, CCND1,
AMIGO2, CDKN1B, PLCB4, IFITM3, NAP1L1, CXCL8, BCLAF1, LMNB1, COL4A2, DCLK1, HLA-DPA1, SHCBP1, KIF18B, PTTG1, PRPS2, PCOLCE, CDH2, ELOVL6, SDC2, FAM216A, ENOSF1, PARP4, COL9A3, IGF2BP2, CDK2AP1,
FAM13A, MMP16, ZBTB38, TNPO1, MAP7, B3GNT1, NCAPH, PPARG, ECPAS, HSD17B11, RARRES1, DIMT1, ITPK1, IPO5, RPS11, TPM1, ADCY3, PIK3R1, MLLT11, CBFB, TYMS, CCNA2, IGFBP3, PDLIM2, RPP25,
PRDX4, NIT2, NDC80, PLBD1, KRT18, TTC19, TRIOBP, CAPNS1, SLC39A8, ADGRA3, MAFF, TP53, BASP1, H2AX, CST3, MEX3C, ATP10B, PRC1, TGM2, CBR3, CRTAP, RPS27L, WIPF1, NFKB1, APOBEC3B,
SEPHS1, JADE2, HNRNPAB, FHL1, ABHD2, ALDH1A3, SUV39H1, PLOD3, S100B, HEXB, KPNB1, ADORA2B, IL13RA2, LAMC1, PRKCA, PTPRZ1, MCCC2, HOXA10, SLC4A4, IFITM2, SORBS2, SLC25A15, QKI, DEPDC1, RAD23B,
DKK1, LSM6, HDGF, MKI67, SACS, TLCD3A, SLC7A1, CD58, ZMYND11, RBMX, CXCL1, PIP, DZIP1, NCAPG, MOK, NSMAF, PRR7, BTN3A2, KRT81, SFRP1, PLK1, PGM1, SLC35F2, TMEM243, PLAC8,
TNS3, WDR82, FXYD3, ERBB3, RPL37A, GNAS, PDLIM4, ACTN1, PRSS23, DPYSL2, PIMREG, SEPTIN9, KIF20A, NUSAP1, TOP2B, ANK3, DUSP6, CCNB2, HOXB7, YWHAE, CKAP4, KLF9, AKT1, KIF15, SEPTIN11,
TSPAN8, BAZ1A, LMNB2, PLPP2, SCRN1, DCK, PSMB8, TPX2, HDDC2, FOXM1, TEX10, UBE2C, CD44, ITGB5, CENPF, KIF2C, CBS, ADGRE5, BEX3, RUVBL1, HAUS4, REEP5, TRIM44, RCC1, SPDEF,
RRAS2, TFPI, ERAP1, MEIS3P1, BIRC5, HSPA8, IARS1, SOX10, LPGAT1, GPRC5A, DEK, DCPS, TMEM109, GALNT12, TMPO, CD59, AP1S2, PON2, NME4, ADI1, SPATS2L, SRM, TMEM47, SYNCRIP, DARS1,
WSB2, LAMB1, TTK, SNX10, TM4SF1, ALDH3A1, CDCA3, OXTR, RAB13, ADGRG6, PACSIN3, NES, GSAP, IGFBP7, TRIP13, TIMP3, KIF23, ALCAM, TUBB, CDC123, PPIF, OBSL1, KAT2B, TACC3, NRIP1,
PCBD1, MGP, PCLAF, SNRPE, CDC25A, PLK4, CENPN, TSPAN4, CCNG1, FKBP11, IRAK1, PHACTR2, DLD, ANP32A, GLUD1, SLC26A2, FAM111A, STMN1, HMMR, FAR2, NNT, TCF4, FOSL1, CD302, LYPLA1,
USP7, GSTO1, ABCE1, RPL27A, GTSE1, BUB1, IL6ST, DLGAP5, ZEB1, SERPINH1, TGFBR2, F12, TBC1D1, KANK1, CDC25B, TNFRSF10B, HOXC6, CKAP2, SYNM, MICALL1, EDNRB, ATF1, ARPC1B, TFAP2B, TOP2A,
HJURP, FGF13, MANSC1, HOXB2, FXYD5, EIF4E, FHL2, MRPL23, BEX1, GALNT7, FSTL1, PLAT, DLC1, S100A11, RCN1, CDK4, SERPINA3, S100A10, EIF4EBP1, AURKB, SMAGP, PSCA, BDH2, GGH, FABP5,
PSAT1, JMJD1C, CLIC4, NRN1, ECI2, LRRC41, KIF4A, LEF1, MBNL1, ANP32E, TNC, MAGEA12, TASOR, RPL38, TGFBI, INPP4B, PROM1, NNMT, HDAC2, CENPA, CAPN2, MAGEA5P, BCHE, COL4A1, AKAP7,
RACGAP1, MIA, HMGB2, GAD1, MPRIP, ITGA6, ANXA1, CYTL1, WEE1, EFHD2, DDX21, PAICS, CDKN2C, XPO1, CSGALNACT1

Set: BRD-A19037878_trichostatin A_A375_24.0_h_10.0_um
